rituximab DB00073 human GSE15490 sample 2577
Homo sapiens, Enrichr library Drug Perturbations from GEO

Study: GSE15490
Set type: genes differentially expressed after treatment with a drug or compound
Resource: http://www.ncbi.nlm.nih.gov/geo/

Up-regulated or higher (287):
APOBEC2, GTF2IRD1, MAFB, BATF, CYP51A1, LYZ, UHMK1, DHCR24, CYSTM1, PRO2964, RCAN2, DTX3L, PLP2, LOC100507281, HMOX1, CEP350, IK, TXNIP, BBX, LOC100506075, IFIT2, MXI1, TUBA1A, DCAF4, ZNF490,
LOC100130456, S100A8, AGO3, NEAT1, LOC338620, CFLAR, CRYBG3, TBC1D24, ZNF652, HOXA1, CACNA1A, CPA4, ACAT2, KPTN, DLST, IFI27, SLC16A7, LOC100507168, ZCCHC2, LACTB, LINC00869, SNHG5, UBE2L6, TLNRD1, SECISBP2L,
PCTP, KLF13, ZBTB43, LOC100134445, LOC283861, HSPB1, KLF6, PHF11, C11orf68, SCO2, SALL2, HOXC4, ACVR2A, ZNF528, GYPC, FDXR, CCRL2, SPRY2, ISG15, DEK, BAX, S100A12, CD63, HTRA4, LOC100290036,
C16orf54, ANXA2P3, VCAN, ZNF579, S100A9, EIF2AK2, PINK1, DENND11, LOC286272, FLJ36848, SLFN5, ANKRD12, TAP1, PLAC8, LOC284219, SPCS2, GABPB1-AS1, IFIT3, GRB7, CARD8-AS1, FGL2, LOC100507328, IFI44L, PLGLB1, APOD,
TMEM192, LGALS3, SNX9, PIK3R1, SLC26A2, DORIP1, AACS, NFE2L2, NFAT5, PLAGL1, PIGW, MCOLN1, LINC00520, CCNT1, CCR7, PRDM1, DHCR7, NEURL3, LINC01355, HMGCS1, WDR5B, IFITM1, LOC100506312, FLJ16734, EMP3,
ZSWIM6, BARX2, CHST4, PSMD6-AS2, PDP1, CDC42SE1, ZBTB38, RBM43, DCAF12, IFI44, DND1, PARP9, TASL, SLC38A2, LY6E, TRAK2, SPDYE1, KIF28P, SLC16A9, LOC100507110, PHETA2, CHST12, MIX23, TRIM47, LOC727820,
TMEM140, H4C6, PRO1082, SESN2, AHSP, LOC154761, SAMD9L, ADGRE5, XAF1, RC3H1, TMEM106B, IGKC, LAMP3, SNORA28, AP5B1, ANKRD36B, PF4, FAM89A, TRIM59, PPBP, H4C3, MACIR, BIK, S100A10, SQLE,
RHOB, MSMO1, PRRC2C, AGAP2-AS1, CDC42-IT1, TACR2, KRABD3, RASEF, PRPF38B, YWHAH, RNF122, KLF7, STAG3, STARD4, DUSP8, PRKRA, SMCO4, HERC5, SMG1P5, TMEM250, LOC100129122, LOC100288939, H2BC21, DEPP1, LINC01619,
LINC00537, CDKN2A-AS1, TRIM58, OPTN, RMI2, NFKBIZ, CFAP206, CD14, MT-ND6, PPP1R13L, SAMD9, HTRA3, NFKBIA, LOC100287951, MLYCD, TNFRSF14, RALGDS, RASA2, LINC01512, SRGAP2C, LINC00921, AGO2, VMP1, IFIT1, HBQ1,
OR2W3, KCTD11, HMGCR, SLC25A36, TSPAN14, FBXL16, CSTA, PWAR5, S100A11, PTH1R, DDX60, FOLR1, DNAJB14, FAM3B, TIMP1, AMMECR1L, FBXL3, LOC401068, GBP2, HCG26, FLJ13773, TMEM253, RRS1, RPS11, PNMA1,
PLGLA, SLC35E2A, NUCKS1, CNNM3, TMEM38A, LOC100506591, FCN1, IRF7, ORMDL2, RAB31, YBX3, TOPORS, ASH1L, DEFA3, CCDC112, KRAS, VIM, NOL9, NKTR, MAFF, CD180, LOC100505937, LAG3, SQOR, FKSG49,
PSG7, SOS1-IT1, CCL22, KIF3A, S1PR4, MALAT1, SETP4, IFI6, SNORD123, SNORA71B, TULP4, HYMAI

Down-regulated or lower (313):
ABAT, ABCA1, ABCA6, ABCD3, ABCG1, ABHD15, ACYP1, ADAT1, ADAT2, AHSA2P, ALKBH3, ANKRD39, ANKRD44-IT1, AREG, ARHGAP4, ATL1, ATP5MC2P1, AUTS2, BANK1, BBS2, BBS4, BCL2A1, BCOR, BIN3-IT1, BRI3BP,
BTBD10, C1orf162, C20orf204, CARS2, CCDC106, CCDC141, CCL3, CCL4, CCL5, CD1C, CD1D, CD3D, CD83, CD8A, CDC40, CDC7, CDK5RAP3, CDKAL1, CDR2, CENPM, CEP72, CERNA1, CHRNA1, CHUK, CLEC4A,
CLK1, CLMB, CMC1, CPOX, CPQ, CRYM, CST7, CTTNBP2, CXCR5, DAZL, DDIT3, DDX20, DDX50, DEF8, DENND5B, DEPDC5, DFFB, DGAT1, DGKA, DMXL1, DNAJB9, DNAJC10, DNASE1L3, DTD2, DTX1,
DTX4, DUSP2, DUSP5, EAF1, ECD, EED, EFHC1, EGR1, EMBP1, EMC2, ENPP2, EOMES, FCER2, FCRL1, FCRLA, FERRY3, FGFBP2, FIRRM, FMO1, FXYD7, GADD45B, GALNT12, GAPT, GCNT1P1, GEM,
GMCL2, GNLY, GPHRA, GPR160, GPR171, GPR18, GPR183, GREP1, GSAP, GTF2I, GUF1, GZMA, GZMB, GZMH, GZMK, H1-4, H2BW4P, H3C2, HBB, HEATR5B, HLA-DPB2, HLTF, HLX, HMCES, HSDL1,
HSF2, HSF5, HSH2D, ICAM5, ID2, IFNG, IGHV4-31, IGLL3P, IGLV1-36, IL10RA, IL18RAP, IL32, IMPACT, ITGAL, JCHAIN, JUNB, KANSL2, KCNH8, KDM1B, KLRB1, KLRD1, KLRF1, KMO, KRABD4, KRT31,
L3HYPDH, LCN1, LHFPL2, LIAS, LILRA4, LINC00158, LINC00852, LOC100130837, LOC100133862, LOC100289090, LOC100505564, LOC100505764, LOC100506083, LOC100506922, LOC100507635, LOC101928865, LOC102606465, LOC155060, LOC286052, LRBA, LRIF1, LRRC34, LRRC70, MAP3K14, MAP3K7CL,
MATN1-AS1, MCM9, MED21, MICU3, MIR570HG, MNAT1, MPEG1, MRGPRX3, MS4A1, MTCP1, MTERF3, MTM1, MTX2, MYBL1, MZB1, NCAPD3, NCEH1, NCR3, NDRG3, NECAP1, NIBAN3, NKG7, NLRC3, NOP2, NR4A2,
NRBP2, NUP160, NUSAP1, OMA1, OVOS2P, P2RX5, P2RY14, PAN2, PARN, PARP15, PDE4B, PDHX, PER1, PGBD1, PHYH, PIK3IP1-DT, PIP4P2, PIWIL4, PKIA, PMF1, POP5, PPIL4, PRC1, PRF1, PRMT3,
PSTPIP1, PTPMT1, PXK, R3HCC1L, RAB4A, RASGEF1B, RFX7, RFXAP, RGS1, RGS2, RGS7, RNF125, RNF166, RPEL1, RPS6KA1, SDHAF3, SEPTIN1, SERPINF1, SIDT1, SIGLEC10, SIGLEC12, SIK1, SKAP2, SLC15A2, SLC25A45,
SLC7A6, SMN2, SNHG9, SNORA72, SNRNP27, SNX29P2, SP140, SPAST, SPHAR, SPMIP4, SPRTN, STAM, STAT4, STK17B, SUCLA2, TAGAP, TARP, TBC1D27P, TBCE, TENT5C, TGIF1, TIMM21, TLE3, TLR10, TMEM156,
TMEM182, TMEM183A, TNFRSF17, TNNI2, TNS3, TOP6BL, TPK1, TRIM6-TRIM34, TRMT11, TRPM4, TSLIG3C, TUBGCP5, TYW3, UBE2T, UMAD1, USP6NL, USP9Y, VPREB3, VWA8, YEATS4, YY2, ZFAND2A, ZMYM1, ZMYM5, ZNF165,
ZNF185, ZNF227, ZNF23, ZNF256, ZNF34, ZNF350, ZNF394, ZNF564, ZNF57, ZNF571, ZNF589, ZNF649, ZNF700
